Set: CLC
Species: Homo sapiens
Database: Harmonizome dataset LINCS L1000 CMAP CRISPR Knockout Consensus Signatures
Link: https://ncbi.nlm.nih.gov/gene/1178
Set type: gene perturbation
Association: gene-gene associations by differential expression of gene A following perturbation of gene B
Measurement: gene expression by L1000 assay

Increased expression (249):
ADI1, RB1, CD36, RPS4Y1, TYRP1, ARG1, S100A7, PRR7, EEF1A2, ARPP19, BCL2A1, IFI27, HLA-DRA, GREM1, NID1, CALML5, EGR3, HMGCS1, NHS, GREB1, GCH1, TSPAN8, MAP7, COL15A1, KYNU,
NPTX2, SGK1, PDZRN3, SPARCL1, HP, SLC39A14, DAXX, HEY1, CLEC2B, ADGRG6, SERPINA1, UGT2B15, ALCAM, LEF1, F12, PI3, SERPINB4, DCN, CD93, SERINC5, TDO2, GPX2, GULP1, CHP1, PTGER4,
TOX3, FABP1, ALDOB, VNN1, PCK1, GUCY1A1, ROBO1, IRS1, SORD, ACSL1, SMPDL3A, IVNS1ABP, HEPH, TRPV2, PTGER2, COL3A1, CADM1, TBX2, CXCL8, MAFB, LMO2, AKR1B10, CYP3A5, EIF1AY, BLTP2,
COL18A1, KLK11, MS4A4A, PLXNC1, SST, DDX42, S100A12, FGF13, HLA-DPA1, ISG15, LY75, KLK10, HIGD2A, NEBL, CD14, RCBTB2, ADH1C, CALML3, S100A10, UGT2B17, ZEB1, AZGP1, STEAP1, ISG20, DSG1,
CYP3A4, PLSCR4, CFH, IGFBP5, SNAI2, LY96, SAR1B, EGLN3, IL20RA, DCT, C7, MCAM, GEM, HTATIP2, CA2, WASHC4, EIF5A, THBS1, PRAME, KLK6, GPM6B, BTN3A3, PLP1, SLC1A1, RRAGD,
ARL4A, LORICRIN, FGFR1, C3AR1, DPYD, SAMSN1, DLG5, MAP3K5, NDUFB1, COLEC11, DDX11, REG3A, FCN1, AADAC, BID, CRIP2, AOX1, SARAF, KDM5D, S100P, RGS5, SERPINB3, TFF1, SPRR2B, HSD17B2,
IFI44, SLC26A2, CCNB1, F5, APOC3, MOCOS, TM4SF4, TLR4, HIPK1, CD69, DPYSL3, PPT2, WIPF1, CST1, ESD, VTN, CRP, IL1R2, GPR137B, HTRA1, HLA-DRB1, LGALS4, LCN2, BTN3A2, MME,
RAB4A, ECI2, ST13, EVI2A, SEMA6A, UCP2, CYB5A, ADAM28, SELL, GMFG, DKK4, SNHG32, GATA6, PLN, MS4A6A, LCP1, S100A9, KCTD3, RNASET2, TPH1, ACKR3, COQ8A, POF1B, UBE2D1, PTDSS1,
MMP12, LSM8, ARNT2, CYP2E1, SPARC, MMD, RGS4, DEFA5, OXA1L, SERPINA3, ID4, IARS2, RPS5, WFDC1, DDT, GIMAP6, CLNS1A, CYP3A7, INHBB, BIRC3, FDX1, AKR1C3, POLR1D, CRIP1, TIMM8B,
MRPS30, DNAJC15, NDN, PDGFRA, NELL1, MCCC2, CD302, MPC1, SEC31A, MAOB, IL13RA2, CYTIP, CDSN, CNIH4, ARHGAP15, ENOPH1, ABCA8, CEACAM5, SLC15A2, LUM, PRKCA, SLC16A6, ANXA6, MMP11

Decreased expression (248):
KRT7, TLCD3A, NFKBIE, KRT19, PTN, SIRT3, FBN2, GNAS, CTSZ, FOLR1, KRT18, TACSTD2, MT1E, CRABP2, XIC, SFRP1, MNAT1, TFPI2, SIX1, ELN, PEG10, VTCN1, DIPK1A, IL17RB, TSPAN1,
LYN, SFTPA2, SFTPB, KRT17, XYLT1, PNMA2, IFITM1, CDC20, MXRA7, FRS2, PRODH, CAPG, CD320, MMP7, HOXA11, OSBPL10, MEF2C, TCF4, SMAD7, GSTP1, KCNJ16, CDK14, CD9, CIT, CACNA2D2,
E2F2, RNF19B, CEBPA, PCNA, AUTS2, CDCA4, PLAU, ATP13A3, S100A2, HMGB1, PKM, LIMA1, CLDN4, TCF7L1, LY6E, GALNT11, IRX5, LMNB2, CD151, PNMA8A, HEATR1, TNFSF10, IGFBP6, EFNB2, NLRP2,
ACTN4, PTGES, DCK, FXYD5, SEPTIN10, TIMM22, HOXC10, TNFAIP8, S100A11, OLFM1, RHOBTB2, TMT1A, SERPINH1, GPR107, MB, CTPS1, SYNE1, GSDME, UBE2H, RAB14, LDOC1, STK32B, TOX, MBOAT7, SLPI,
WFDC2, PDGFC, SCNN1A, PXDN, GNLY, TUBB4B, SEL1L3, CD81, BPGM, AKR1B1, H2BC12, LGALS3, GABRP, PRSS8, INAVA, TRIP6, MLF1, MT1F, SDC4, PRKCB, SLC29A1, NT5DC2, CADPS2, CMTM6, BMP2,
GPX4, PPP1R1A, CAMK1, TUSC3, STEAP3, P3H2, EHD3, BIN1, FEZ1, LSM7, STK38L, ACAN, CA11, RELB, SMYD3, NMU, RABAC1, TNNT1, CDKN1C, ARHGAP22, TYMS, TMEM41B, PTPN4, PWWP3A, IFITM3,
EFEMP1, SLC1A3, CHRDL1, FAM110B, DRAM1, PRDX2, FUT8, FCGRT, PDIA4, OPCML, CEP70, MAPK10, GALNT12, PACSIN3, MS4A1, PYROXD1, CD8A, GALNT1, CCND2, GLRB, CRYAB, SLC35E3, CNOT2, TSPAN13, GOLM1,
MEAK7, IFITM2, DHDDS, BCAT2, KDELR1, NFATC3, MT1H, KCNJ15, PSMD5, NBEA, RTN2, ZBTB38, CTSB, PDE4A, SEC62, PTPRD, TAOK3, TMEM259, ABL1, KIF2C, LARS1, CITED1, COBL, EPB41L1, PTGS2,
PLD3, UBA1, AKAP12, ARHGDIB, CBX5, RRM1, BRINP1, S100A6, SFTPC, ERGIC2, NYNRIN, FEN1, ZNF22, LITAF, RUVBL2, ELK3, BTG2, ZNF611, TINAGL1, GPX1, ARL6IP4, ABCA3, MCM6, EIF5B, VRK2,
ENG, EYA2, SHMT2, DUSP5, FAIM, WNT5B, UGGT2, OBSL1, UPK1B, AK1, UBE2S, CSRNP2, APLP2, NME5, MELK, BMAL2, RERE, PNKP, PAK3, DNPH1, ANP32B, CDH18, RBM47
